# AA-72-QI84_10uM

Organism: Homo sapiens
Source: Harmonizome dataset NIBR DRUG-seq U2OS MoA Box Gene Expression Profiles
Set type: drug perturbation
Association: gene-drug perturbation associations by differential expression of gene following drug perturbation
Measurement: gene expression by RNA-seq

Dose=10uM, Phloretin, VCAM1 Expression Inhibitors;ICAM1 Expression Inhibitors;Antioxidants targeting ICAM1, VCAM1 (Novartis, 4788)

Increased expression (37):
MT2A BUD31 TIMP1 FBXW5 TGM2 KISS1 ATP6V0B UBC HMGA1 MYL12B UPP1 NFKBIA GLRX PPDPF PLAU GAPDH IL18 CSF2 SQSTM1 NPC2 FOSL1 PHC2 ITGB5 PTGES3L-AARSD1 MFGE8
VGF TMEM200A SCG5 IL1A RNF145 SYTL3 PIH1D1 ETV4 PTP4A3 CORO2B HRNR SHC1

Decreased expression (64):
- SCD (stearoyl-CoA desaturase)
- TPM1 (tropomyosin 1)
- ACTG1 (actin gamma 1)
- PDLIM1 (PDZ and LIM domain 1)
- AP1M2 (adaptor related protein complex 1 subunit mu 2)
- TMSB4X (thymosin beta 4 X-linked)
- FDFT1 (farnesyl-diphosphate farnesyltransferase 1)
- NPPB (natriuretic peptide B)
- CPA4 (carboxypeptidase A4)
- LMBR1 (limb development membrane protein 1)
- MOB3B (MOB kinase activator 3B)
- CLPTM1L (CLPTM1 like)
- EDN2 (endothelin 2)
- WNT11 (Wnt family member 11)
- SNAPC1 (small nuclear RNA activating complex polypeptide 1)
- HMGCS1 (3-hydroxy-3-methylglutaryl-CoA synthase 1)
- KRT33B (keratin 33B)
- FADS2 (fatty acid desaturase 2)
- LMNB1 (lamin B1)
- KRT80 (keratin 80)
- NSDHL (NAD(P) dependent 3-beta-hydroxysteroid dehydrogenase NSDHL)
- GLIPR2 (GLI pathogenesis related 2)
- AKIP1 (A-kinase interacting protein 1)
- SH3D19 (SH3 domain containing 19)
- SYNPO (synaptopodin)
- HSPB1 (heat shock protein family B (small) member 1)
- SLC12A7 (solute carrier family 12 member 7)
- RAB11FIP1 (RAB11 family interacting protein 1)
- DHCR7 (7-dehydrocholesterol reductase)
- FDPS (farnesyl diphosphate synthase)
- ANXA2 (annexin A2)
- MPP7 (MAGUK p55 scaffold protein 7)
- CNN1 (calponin 1)
- KRT75 (keratin 75)
- LCTL (lactase like)
- SSC4D (scavenger receptor cysteine rich family member with 4 domains)
- PLEKHG3 (pleckstrin homology and RhoGEF domain containing G3)
- CA12 (carbonic anhydrase 12)
- SQLE (squalene epoxidase)
- ABCB7 (ATP binding cassette subfamily B member 7)
- TRIM58 (tripartite motif containing 58)
- PLK2 (polo like kinase 2)
- CRABP2 (cellular retinoic acid binding protein 2)
- ZNF503 (zinc finger protein 503)
- MSMO1 (methylsterol monooxygenase 1)
- COA7 (cytochrome c oxidase assembly factor 7)
- CALD1 (caldesmon 1)
- KRT17 (keratin 17)
- TUFT1 (tuftelin 1)
- MICA (MHC class I polypeptide-related sequence A)
- PFDN1 (prefoldin subunit 1)
- TCP11L1 (t-complex 11 like 1)
- AJUBA (ajuba LIM protein)
- COL1A1 (collagen type I alpha 1 chain)
- PRR5L (proline rich 5 like)
- MKLN1 (muskelin 1)
- HEMK1 (HemK methyltransferase 1, mitochondrial release factors N(5)-glutamine)
- STARD5 (StAR related lipid transfer domain containing 5)
- ERG28 (ergosterol biosynthesis 28 homolog)
- FSTL1 (follistatin like 1)
- CLIC3 (CLIC family member 3)
- ATG10 (autophagy related 10)
- GNAS (GNAS complex locus)
- MRPL33 (mitochondrial ribosomal protein L33)

Link: https://pubchem.ncbi.nlm.nih.gov/compound/4788
